Set: Genes Down-Regulated In HDACi-106 Treated PBMCs From Friedreich Ataxia Patients Vs Controls GSE30933
Species: Mus musculus
Database: Enrichr library HDSigDB Mouse 2021
Study: GSE30933
Set type: gene signatures collected for Huntington's disease research
Resource: https://www.hdinhd.org/

Genes (353):
Herpud2, Ino80d, Trim23, Camk4, Mtss1, Dusp2, Cxcr5, Trim6, Lbh, Nampt, Thap1, Pik3c2a, Uhmk1, Jak1, Kmt2c, Tspan7, Fgf9, Gp1bb, H2bc12, Fez1, Rap1a, Cpeb4, Dkk3, Slfn5, Clec2f,
Rsbn1l, Vnn1, Nr1d2, Sos2, Zp3, Ctr9, Rgs2, Fads3, Cdc14a, Hspa2, G0s2, Hexim1, Tnfaip8l1, Prkd3, Taf7, Sf1, Retreg1, Pid1, Resf1, Arid4b, Git2, Bcl10, Cdc42se1, Galr2, Itprid2,
Ccr4, Mdm4, Cd44, Ppm1b, Tktl1, Plp2, Marchf6, Lypla1, Ets2, Acap2, Hnrnph1, Gnl3l, Plekhb2, Rbms1, Slc39a6, Tank, Rbl2, Rbbp5, Ilf3, Ppp3ca, Cpne1, Spry1, Fam76b, Med1, Sh3bgrl2,
Rcn2, Rps6ka3, Ccnc, Trim12a, Tsc22d2, Lrch3, Ythdc1, Snap23, Eef1a2, Rapgef1, Irf2bp2, Tpp2, H2bc21, Utp23, Tmem71, Slc25a20, Zfp36, Tesl2, Dcun1d1, Ipo7, Wdr47, Topors, Itgb1, Eef1d, P2ry10,
Sytl2, Cd46, Fbxo9, Slc5a3, Crlf3, Ptch1, Bclaf3, Klf10, Insig1, Gmcl1, Klrc1, Cdc14b, Serp1, Dusp6, Mxra7, Cd55, Pde7a, Wrnip1, Wtap, Pfkfb3, Il20, Gk5, Serpinb9h, Zbtb40, Nectin3,
Cxcl5, Klrc2, H3c13, Nufip2, H2ac22, Gar1, Rassf1, H2ac4, Nucks1, Rad21, Tnfaip3, Son, B4gat1, Kcna3, Mrfap1, Ube2h, Foxo1, Tmem158, Pou4f1, Tsnax, Nfya, Dact3, Il6st, Zfand6, Ctnnal1,
Gng11, Mt3, Ube2b, Dpysl3, Runx2, Zbtb21, Dido1, Sec23a, Nol9, Elmo2, Klhdc2, Myadm, Ctnnb1, Il24, Epb41, Pdp1, Gpr65, Csnk1a1, Gpx3, Map3k2, H2ac20, Fxyd7, Bloc1s6, Casp8ap2, Tmem25,
Pmepa1, Dyrk2, Polr2j, Dexi, Gng2, Ccser2, Dusp1, Prpf6, Tia1, Srsf5, Hnrnpa3, Utrn, Mpzl2, Armcx3, B4galt1, Ptgs2, Id2, Stk17b, Hp1bp3, H2ac12, H2bc15, Tnrc6b, Gtf2a1, Virma, Hpd,
Egr1, Prkag2, Usp33, Them6, Sh3yl1, Ptpn22, Pcyox1, Sqle, Sfmbt2, Map3k7cl, Tnrc6c, Ppdpf, Tnik, Zdhhc13, Marcksl1, Fyn, Samd3, H2ac23, Sf3b1, Uspl1, Sptbn1, Mxd1, Cdkn2aip, Dhrs13, Cd82,
Zmym5, H2ac19, Celf1, Amfr, Arid4a, Faf1, Aplp2, Rnf41, Rnf122, Irak2, Bspry, Oxnad1, Hes6, Nfx1, Rasa2, Paxbp1, Atxn3, Mef2d, Klf12, Lypd3, Sdhaf3, Spin1, Vrk3, H2bc6, Ccnb1ip1,
Birc2, Ddit4, Ago2, Ccnt1, Il19, Slc72a1, Pth2, Kmt5b, Hps3, Arhgap30, Klhl24, Ets1, Auts2, H2aj, Tra2a, Tasor, N4bp2l2, Tnpo1, Thrap3, Tsc22d1, Pde4b, Sox4, Stxbp3, St3gal1, Gls,
Arap2, Hif1a, Ppbp, Aff4, Ppp4r3a, Fos, Chgb, Slc17a7, Brwd1, Tbl1x, Cxcr4, Sod2, N4bp2, Cnfn, Wnk1, Cep68, Erbin, Fbxo32, Thbs1, Cdc42se2, Casp8, Shisa2, Olig1, Tob1, Atrx,
Kdm5a, Cdc42ep3, Phf3, Nmt2, Ip6k2, Capn7, Gnl1, G3bp2, Satb1, Flcn, Cavin2, St6gal1, Wdr26, Sptlc1, Zkscan1, Cpt1c, Ptprc, Zranb1, Synj2, Ugcg, Synrg, Pask, Zbtb16, Pde4d, Phf20l1,
Ppp4r2, H2bc14, Nbr1, H2ac13, Serinc3, Nudt21, Ubac2, Tagap, Amd1, Fyttd1, Ppp1cb, Ccm2, Tle4, Abraxas1, Pde3b, Snrpd3, Bpnt1, Nxpe3, Tnfrsf10b, Olig2, Cxcl3, Fbln5, Cnn2, Tbl1xr1, Hnrnpdl,
Chtf8, Rassf5, Tm4sf1
